Organism: Homo sapiens
Source: Harmonizome dataset Tahoe Therapeutics Tahoe 100M Perturbation Atlas
Set type: drug perturbation
Association: gene-drug perturbation associations by differential expression of gene following drug perturbation
Measurement: gene expression by RNA-seq

Increased expression (100):
AKAP12 HSP90AB1 ERRFI1 HSP90B1 NPM1 HSPA5 ZCCHC7 CANX MCL1 HERC4 TPM3 COPA USP34 KDM3A CSDE1 YWHAE NUFIP2 IMMP2L BNIP3L GNAI3 ZNF207 EEF1A1 VCL ACTR2 KDM2A
HNRNPA2B1 ARFGEF2 ASH1L EXT1 SF3B1 RAD51B XPO1 GFPT1 ZFC3H1 TOP2A PTGES3 HNRNPU PGK1 PYGL VMP1 BIRC6 LRPPRC CAMTA1 ARPC2 KMT5B HNRNPA3 ITPR2 RERE ACTR3 AHNAK
PPP6R3 TAF1 SRP54 DNAJC5 IPO7 AGAP1 PTPN11 AP2B1 PDIA4 PDIA6 ARL6IP1 FBXO11 MTHFD1L CLTC FXR1 AFF3 BZW1 SMURF2 HMGA2 XRCC5 RYK TPM4 SSR1 TOP2B UBE2H
KPNB1 NF1 HNRNPA1 ANO6 CALR UBR5 PATJ ARID2 HDLBP SND1 SNRNP200 LARS1 PRKDC NUP58 HSPA9 LMAN1 CKAP5 RAD21 NAP1L1 PTMA SERINC1 NABP1 UBE3C RAB1A COPB1

Decreased expression (100):
TMSB10, GAPDH, TFPI2, YBX3, EGR1, RPL17-C18orf32, RPLP1, RPL35A, TPI1, RPS8, GRAMD1B, RPL34, RPL23, RPL12, EIF5B, RPS19, YBX1, RPL5, MT2A, RPL36, RPL37A, RPL26, HSP90AA1, SYNE2, RPLP2,
RPL19, RPS15, RPL38, RPS6, RPL31, RPL9, RPS21, FTL, RPS27, VIM, TPM2, RPS10, LUC7L3, RPL32, RPL37, PFN1, RPL27, ATP5F1E, TXNRD1, ATP1B3, POLR2A, LDHB, TM4SF1, RPS29, RPL28,
RPL8, RPS12, SEC61G, NACA, RPL11, RPS17, RPL13A, MDGA2, SEPTIN7, RPS4X, ATP11A, RACK1, DEK, RPL30, S100A11, HMGA1, TUBA1B, PPIG, SLC38A2, RPS23, HMGB1, RPL35, RIMS2, MEF2D, RNF145,
TBK1, IFI6, POTEF, COX7A2, RPLP0, BASP1, LAMTOR5, RASAL2, EEF1G, B2M, MYL12B, GSTP1, PNISR, PRDX1, ACTG1, RPL18, CRIM1, MAP3K2, NR4A2, RPS16, SMG6, SLC25A3, PARP14, RPS25, BRD2

Set: Vandetanib_NCI-H23
Vandetanib perturbation in NCI-H23 cell line (Tahoe Therapeutics)
